Retinoic acid_SW1417
Homo sapiens, Harmonizome dataset Tahoe Therapeutics Tahoe 100M Perturbation Atlas

Retinoic acid perturbation in SW1417 cell line (Tahoe Therapeutics)

Set type: drug perturbation
Association: gene-drug perturbation associations by differential expression of gene following drug perturbation
Measurement: gene expression by RNA-seq

Increased expression (100):
PTPRN2, CEMIP, AGAP1, ABTB2, FNDC3B, MAML2, SAMD4A, NEBL, IMMP2L, CTBP2, CDK13, MGAT5, HIVEP2, INTS6, ZSWIM6, BCL2L1, GMDS, NCEH1, SMAD3, EHBP1, IFRD1, ARHGAP26, SNTB1, NFAT5, SMURF2,
CADPS, HDAC4, PDLIM5, OSBPL10, VCL, EXT1, PTPRK, CTNNA1, CTNNA2, MYO1E, EZH2, LPP, NKD1, PPARD, SDK1, FBXW7, SLC12A2, KCNH8, PCSK5, CEMIP2, APLP2, SHB, ZBTB20, DCBLD2, PICALM,
PLEC, FAM107B, UBAP2, RCOR1, SMAD2, YAP1, ATXN1, NABP1, RIGI, NEDD4L, SPTAN1, PPP6R3, PELI2, ASAP1, GLS2, EXOC4, RAPGEF2, RALY, SND1, ANKRD11, PCBP3, NUP98, USP34, FLNA, ADAM19,
PARD3B, CMIP, MPRIP, TUFT1, MALT1, OGDH, TRAPPC9, AKAP13, NFIA, PPP1R13B, PRKCA, HNF1A, OGT, SETX, NLK, RAD51B, ARHGAP32, TRIM2, JARID2, DENND1A, RUNX1, DOCK4, HNRNPA2B1, KPNA4, SMYD3

Decreased expression (100):
- FTL (ferritin light chain)
- PTMA (prothymosin alpha)
- GAPDH (glyceraldehyde-3-phosphate dehydrogenase)
- PABPC1 (poly(A) binding protein cytoplasmic 1)
- TMSB10 (thymosin beta 10)
- FTH1 (ferritin heavy chain 1)
- RPS6 (ribosomal protein S6)
- PPDPF (pancreatic progenitor cell differentiation and proliferation factor)
- RPL12 (ribosomal protein L12)
- B2M (beta-2-microglobulin)
- RPL35A (ribosomal protein L35a)
- KRT18 (keratin 18)
- LOC102724023 (glutamine amidotransferase class 1 domain containing 3B)
- RPLP1 (ribosomal protein lateral stalk subunit P1)
- EIF1 (eukaryotic translation initiation factor 1)
- GOLGA4 (golgin A4)
- GPRC5A (G protein-coupled receptor class C group 5 member A)
- CST3 (cystatin C)
- RPL23 (ribosomal protein L23)
- YWHAZ (tyrosine 3-monooxygenase/tryptophan 5-monooxygenase activation protein zeta)
- EPCAM (epithelial cell adhesion molecule)
- RPS13 (ribosomal protein S13)
- KRT8 (keratin 8)
- GSTP1 (glutathione S-transferase pi 1)
- LDHA (lactate dehydrogenase A)
- LOC112694756 (uncharaterized LOC112694756)
- RPS21 (ribosomal protein S21)
- RPL28 (ribosomal protein L28)
- RPLP2 (ribosomal protein lateral stalk subunit P2)
- RPL8 (ribosomal protein L8)
- RPL19 (ribosomal protein L19)
- UBC (ubiquitin C)
- RPS19 (ribosomal protein S19)
- RPS25 (ribosomal protein S25)
- CTNNB1 (catenin beta 1)
- RPS5 (ribosomal protein S5)
- RPLP0 (ribosomal protein lateral stalk subunit P0)
- HSP90AA1 (heat shock protein 90 alpha family class A member 1)
- HSP90AB1 (heat shock protein 90 alpha family class B member 1)
- S100A6 (S100 calcium binding protein A6)
- RPL31 (ribosomal protein L31)
- PERP (p53 apoptosis effector related to PMP22)
- PSMA7 (proteasome 20S subunit alpha 7)
- TPT1 (tumor protein, translationally-controlled 1)
- RPS3 (ribosomal protein S3)
- TMEM123 (transmembrane protein 123)
- TOP2A (DNA topoisomerase II alpha)
- SLC38A1 (solute carrier family 38 member 1)
- RPL37A (ribosomal protein L37a)
- S100A10 (S100 calcium binding protein A10)
- RPS12 (ribosomal protein S12)
- RPL32 (ribosomal protein L32)
- RPL18 (ribosomal protein L18)
- RPS8 (ribosomal protein S8)
- HSP90B1 (heat shock protein 90 beta family member 1)
- ACTG1 (actin gamma 1)
- YWHAB (tyrosine 3-monooxygenase/tryptophan 5-monooxygenase activation protein beta)
- SCD (stearoyl-CoA desaturase)
- RPS11 (ribosomal protein S11)
- ELF3 (E74 like ETS transcription factor 3)
- RAD21 (RAD21 cohesin complex component)
- TAX1BP1 (Tax1 binding protein 1)
- PDIA3 (protein disulfide isomerase family A member 3)
- KRT19 (keratin 19)
- ARL6IP1 (ARL6 interacting reticulophagy regulator 1)
- MKI67 (marker of proliferation Ki-67)
- EGR1 (early growth response 1)
- GNAS (GNAS complex locus)
- H1-0 (H1.0 linker histone)
- RPS14 (ribosomal protein S14)
- ATP5F1E (ATP synthase F1 subunit epsilon)
- RACK1 (receptor for activated C kinase 1)
- PKM (pyruvate kinase M1/2)
- POTEF (POTE ankyrin domain family member F)
- TMSB4X (thymosin beta 4 X-linked)
- RPL11 (ribosomal protein L11)
- HLA-A (major histocompatibility complex, class I, A)
- HSPD1 (heat shock protein family D (Hsp60) member 1)
- SEPTIN7 (septin 7)
- SQSTM1 (sequestosome 1)
- RPL36 (ribosomal protein L36)
- RPS27A (ribosomal protein S27a)
- EEF2 (eukaryotic translation elongation factor 2)
- RPL26 (ribosomal protein L26)
- KPNB1 (karyopherin subunit beta 1)
- IFITM3 (interferon induced transmembrane protein 3)
- CALM2 (calmodulin 2)
- SEMA3B (semaphorin 3B)
- HMGA1 (high mobility group AT-hook 1)
- RPL27A (ribosomal protein L27a)
- RPL15 (ribosomal protein L15)
- RPL37 (ribosomal protein L37)
- RPS16 (ribosomal protein S16)
- TPM4 (tropomyosin 4)
- ANXA2 (annexin A2)
- CBX3 (chromobox 3)
- FOSL1 (FOS like 1, AP-1 transcription factor subunit)
- RPL35 (ribosomal protein L35)
- RPL34 (ribosomal protein L34)
- H3-3B (H3.3 histone B)
